# GSE106295 LxROE-OE-DKO Mm Heart

Organism: Homo sapiens
Source: Enrichr library Diabetes Perturbations GEO 2022
Set type: genes differentially expressed in disease samples or models against controls
Resource: https://appyters.maayanlab.cloud/#/Gene_Expression_T2D_Signatures

Down-regulated or lower (169):
NPAS3, TSTD1, B3GNT7, SYNDIG1, ERICH2, NTN5, GRM4, GCHFR, BRINP1, LCT, TNNI1, GCNT1, FAH, IGSF23, RSPO1, USH1C, DNAH3, SLC5A9, HAND1, ADGRG5, MSS51, CCDC83, NANOG, S100A14, PSMB11,
OLIG3, PLEKHD1, NCAM2, PNMA1, CCDC175, NLRP6, BCL2L15, BPIFC, KCNJ14, ANKRD53, SLFNL1, HIF3A, SAP25, CENPW, TINCR, TRAPPC6A, LRRC4B, SIX1, VPREB1, SLC35F3, CAPN3, LPAR3, TEKT4, NPC1L1, TYRP1,
EXD1, ANGPT4, NR4A1, MYH2, SPAG16, COL9A2, CD3D, LRRC71, MYO15B, SACK1E, MMRN1, DNASE1L2, CADM2, RNASE10, NKX1-2, TARM1, HAPLN3, GPR149, KLK11, SLC13A4, LEP, SPAG6, LAMA1, MRGPRX2, COL6A5,
ITPKA, GIPR, PIWIL4, SMCO2, GPR88, WDR86, IL17RE, IL12A, CEACAM16, NTNG1, TIGD3, UNC13C, FRMD7, PTPRN2, DIO3, NDP, GPR152, TUBB1, PNPLA3, SIK1, CFI, TSPAN1, CUZD1, PCK1, HPCA,
BEGAIN, PAH, HCAR1, HMGA2, WNT2B, CHRM1, DMBX1, CCDC183, SHISA9, SFTPC, CNIH3, NLGN3, VPS37D, SLC35F4, TROAP, CAPN11, IQCH, LRRC31, POU3F3, GABRA2, RETN, TRIM15, MZB1, MTFR2, LTK,
PLEKHS1, ALX4, MYO7B, KCNH1, B3GNT6, FOSB, GLT1D1, STOX2, ABCA4, CACNG4, PDZK1, UGT1A9, CCK, TTC34, CSPG5, SLAMF1, AMH, NRXN3, AMTN, LY6H, TMEM221, FAM167B, HGD, TMEM86B, DNALI1,
TSHR, APOC1, CCDC60, ASPDH, TNFRSF9, TMPRSS11A, CTSE, PCDHGA8, DLK1, UCP1, ADAM28, OIT3, CROCC2, LRAT, SCGB1A1, ONECUT3, SLC27A5, DERL3, GABRG3

Study: GSE106295
